Organism: Homo sapiens
Source: Enrichr library LINCS L1000 Chem Pert
Set type: genes differentially expressed after treatment with a drug or compound
Resource: https://clue.io/

Up-regulated or higher (31):
ADH5, AK2, AP1M2, APOE, ARHGAP28, ARHGEF3, ARID4B, ASIC2, BATF, CA12, CAPZA2, CBFA2T2, CCHCR1, CD44, CEP72, CEP76, CR2, DNAI2, DNAJB4, DSG2, DUSP5, EP400, EPPK1, F11R, HLF,
HNRNPH2, MNAT1, NAXD, NOTCH1, TFAP2A, TSPAN3

Down-regulated or lower (17):
- ALDH7A1 (aldehyde dehydrogenase 7 family member A1)
- ANKRD27 (ankyrin repeat domain 27)
- APOBEC3A (apolipoprotein B mRNA editing enzyme catalytic subunit 3A)
- ASTN1 (astrotactin 1)
- ATP6V0E1 (ATPase H+ transporting V0 subunit e1)
- CLN3 (CLN3 lysosomal/endosomal transmembrane protein, battenin)
- CYP1A2 (cytochrome P450 family 1 subfamily A member 2)
- GABPB1 (GA binding protein transcription factor subunit beta 1)
- GMFB (glia maturation factor beta)
- JADE2 (jade family PHD finger 2)
- LMX1B (LIM homeobox transcription factor 1 beta)
- MAPKAPK2 (MAPK activated protein kinase 2)
- ZNF783 (zinc finger protein 783)
- ZNF787 (zinc finger protein 787)
- ZNF79 (zinc finger protein 79)
- ZNHIT3 (zinc finger HIT-type containing 3)
- ZNHIT6 (zinc finger HIT-type containing 6)

Gene set: CPC019 HT29 6H-BRD-K18249495-10.0
